Organism: Homo sapiens
Source: Enrichr library LINCS L1000 Chem Pert
Set type: genes differentially expressed after treatment with a drug or compound
Resource: https://clue.io/

Up-regulated or higher (24):
- AKR1C3 (aldo-keto reductase family 1 member C3)
- AMDHD2 (amidohydrolase domain containing 2)
- CCN3 (cellular communication network factor 3)
- COCH (cochlin)
- CRISP3 (cysteine rich secretory protein 3)
- CTAG2 (cancer/testis antigen 2)
- DNAJB2 (DnaJ heat shock protein family (Hsp40) member B2)
- ELP1 (elongator acetyltransferase complex subunit 1)
- KYNU (kynureninase)
- LOC100505650
- LPP (LIM domain containing preferred translocation partner in lipoma)
- SATB2 (SATB homeobox 2)
- SCGB1D2 (secretoglobin family 1D member 2)
- SETBP1 (SET binding protein 1)
- SETD5 (SET domain containing 5)
- STC1 (stanniocalcin 1)
- TATDN2 (TatD DNase domain containing 2)
- TFPI2 (tissue factor pathway inhibitor 2)
- TNC (tenascin C)
- TNFRSF11B (TNF receptor superfamily member 11b)
- TRPS1 (transcriptional repressor GATA binding 1)
- TUSC3 (tumor suppressor candidate 3)
- VTCN1 (V-set domain containing T cell activation inhibitor 1)
- ZMYM2 (zinc finger MYM-type containing 2)

Down-regulated or lower (31):
ADD3, ADGRG2, AOC1, CA2, CCND2, DLK1, EGR2, EIF5, FGL2, FNTA, GTF2A2, GTPBP8, HOPX, HOXB2, IER5, KLF10, LIMA1, LPAR1, LRRC17, MFAP5, NNMT, NPTX2, PCSK6, PEG10, PHACTR2,
PLAGL1, PSPH, RBP1, RGCC, TCEAL9, TIMP3

Gene set: LJP009 MCF7 24H-dasatinib-0.04
